Organism: Homo sapiens
Source: Enrichr library LINCS L1000 Chem Pert
Set type: genes differentially expressed after treatment with a drug or compound
Resource: https://clue.io/

Up-regulated or higher (86):
ABCA1, ACTB, ADCY2, ADD1, ADH5, AFAP1, AGPAT2, AKAP10, ALDH18A1, ANKRD26, AP1S1, AP3S2, ASCL1, ASRGL1, BEX4, BMERB1, C2CD5, C5, CALHM2, CALM3, CAV2, CBLL1, CCL25, CFH, CLEC11A,
CRTC3, CRY2, CYP2A7P1, DCAF10, DCK, DNAH3, DNAH9, DST, DTNA, DTWD1, EI24, EIF3A, ENPEP, ETV2, EZH1, FASTKD2, FHIP2B, FRMD4B, FRZB, GABBR2, GADD45B, GFPT1, GHR, GK, GNG13,
GRK6, HAVCR1, HDC, HFE, HIGD1B, HIGD2A, HRH3, HSPH1, IFT122, IGHM, IRS1, ITGA4, KIF15, KIT, KLHL21, LSM14A, MBNL2, MELK, MISP, MPC2, RSU1, RTCB, RTN3, SLC25A46, SNCA,
STIMATE, SYNRG, TCP11L1, TFPI, TG, TGM3, TMEM97, TRAPPC3, VWA7, WASHC3, XPNPEP2

Down-regulated or lower (226):
AAK1, ABI2, ACOT13, ACSBG1, ACTB, ACTR5, ACYP2, ADAM17, ADAM5, ADCY1, ADRA1A, ADRB2, AJAP1, ALAD, ALOX12, ALOX12B, AMD1, AMH, ANK2, ANKHD1, ANKLE2, ANKRD12, ANKRD13C-DT, ANKRD2, ANKRD36BP2,
ANXA2, ANXA3, ANXA5, AP4S1, APAF1, APP, APPBP2, AQP1, ARHGAP25, ARHGAP26, ARHGAP28, ARHGDIB, ARHGEF10, ARHGEF40, ARL1, ARMC8, ARSB, ASB1, ASNS, ATP2B1, ATP5MJ, ATP5PB, ATP6AP2, ATP6V1D, ATP8B4,
ATRX, BAD, BCAR3, BCKDHB, BCL6, BDH1, BLZF1, BMP1, BTN3A1, C22orf31, C2CD2, CACFD1, CACNB1, CADM4, CALR, CAMSAP1, CASK, CASP10, CCDC88A, CD47, CD6, CD63, CD84, CD86, CDC123,
CDC14A, CDC16, CDH18, CDHR5, CDKL5, CENPA, CENPS, CES3, CFLAR, CHD8, CHIC2, CHKA, CHRNA4, CIAO3, CIC, CLDN9, CNIH1, CNOT4, CNTLN, COA1, COASY, COL4A6, COL5A1, COPZ1, CRISP3,
CRYBB1, CYP2D6, DAXX, DBN1, DCAKD, DDOST, DDR1, DEGS1, DHX34, DKC1, DNAI2, DNAJC1, DNAJC4, DNPH1, DPY19L2P2, DSCC1, DUSP3, EED, EFHD2, EGFL6, EGFR, EIF4EBP1, EIF4G1, ELMO1, ENOPH1,
ENTPD4, EPHA4, ERC1, ERI2, ERP44, ESRRA, EVX1, EXOSC2, FBXW4P1, FERMT2, FGF18, FGFR1, FGFR2, FLJ11292, FOLH1, FOXO1, FRAT1, FRAT2, FUBP1, FUT2, FXYD3, GABPB1, GABRA5, GABRG2, GATA2,
GDF2, GFI1B, GK, GMIP, GMPR2, GNAS, GNB3, GOLGA7, GPATCH3, GPLD1, GPR176, GPR25, GPX7, GRK3, GRN, GSTA1, GTF2A1, GTF2H4, GTF2H5, GTPBP4, GUCA2B, GUCY1A2, H2AC4, H2AC6, H2AC8,
H2BC5, H2BC9, H3-3B, HAMP, HAO2, HGF, HMGCS1, HNRNPC, HROB, ITGB5, JMJD6, KCNK15, KIAA0753, KIF14, KIFBP, KNOP1, LAGE3, LOC100507009, LSR, MTERF3, MYL9, NGRN, NUDT21, OPRM1, POU2F1,
POU2F2, PRKACA, PSME2, PTPN21, PTPRC, RPN1, RPS6KA1, RTL10, RUNX1-IT1, SACK1E, SATB1, SH3BP5, SKP1, SLC25A16, SLC5A6, SMNDC1, STAT5B, TARBP1, TCERG1, TFDP1, TIMM17B, TMEM242, TMT1A, TXNL4B, WASF3,
ZC2HC1C

Set: CPC002 PC3 24H-aminopurvalanol a-10.0
